# Interleukin 1β_rat_insulinoma cell line (Pdx1 overexpression)_GDS4332_ligand:194

Organism: Homo sapiens
Source: Enrichr library Ligand Perturbations from GEO
Set type: genes differentially expressed after treatment with a ligand
Resource: http://www.ncbi.nlm.nih.gov/geo/

Up-regulated or higher (326):
CDH1, TLCD4, PDX1, PSME2, RPS24, NFKBID, CLIC2, GLB1L2, LRP11, CKMT1B, LRRC42, CEBPG, UBE2E3, RELT, CXCL1, YWHAG, RNF19A, JAK2, SLC39A1, SMIM3, BACE2, EXOC6, LGALS3BP, UBE2Z, GHITM,
NDUFA1, LITAF, LTB, RAB11FIP3, SEMA4A, MAP2K3, ARG1, IFRD1, IWS1, RPL41, SLC30A7, RGD1310553, GNB1, MARCHF5, UBE2E1, ICAM1, MCL1, GRAMD2B, PDE9A, ALDOA, LOC100365106, LASP1, HS2ST1, RGD1565641, MVP,
HMGCS1, UBA2, NAB1, TLCD1, CD83, CHUK, CSTF2T, CLIC4, SCN3B, SLC37A1, CXCL16, ARF4, ZHX2, ENO1, OGFR, HIVEP1, TACC2, RPL35, MBD1, UQCRB, RAB5A, DAB2IP, RAB11FIP4, PDZK1IP1, MTMR14,
SDC4, LAMB3, LMBRD1, EZR, LOC100360845, ZFP36, CACNB3, SEMA3C, GADD45A, JPT2, LOC502894, PLPP1, SOX4, SEZ6, UBD, STING1, DUSP1, IER5, BCL10, IRS2, TP53INP2, PIM2, GLRX3, TYK2, ANP32B,
S100A5, TNRC6C, NUP153, RELA, CXCL11, KPNA2, UBE2H, NEURL3, DDX39B, FAT1, RPLP0, PTGS2, ENY2, TSLIG3A, PARP8, RAP1GAP2, PHC2, SIAH2, HNRNPH1, CNKSR3, AKIRIN1, COMMD3, CD151, PNRC1, ID4,
BIRC3, FNDC3B, STX7, ATP5F1E, IAPP, RPS25, ELF3, PARP14, SOCS6, CNIH4, ABCC8, CHMP2A, NFKB1, STAP2, CABLES2, SNHG4, DOK1, IFNGR2, FBXW11, SSR4, ISG20, LY6E, TPT1, DUSP8, EIF6,
SNRPG, MICU3, IRF1, RRAS2, VPS37C, IGF1R, BIRC2, NINJ1, MCCC2, EEF1E1, FABP5, RASSF3, KCNN1, CCL20, RGD1305592, EPCAM, TP53I11, TRAF4, PPP4R2, SKIL, PDAP1, SEMA4B, RPS29, BTAF1, SNX11,
LOC100363783, ATP5MK, NUP210, FGL2, ANXA11, ODC1, RAPGEF5, SPINT2, SPINT1, LOC100363331, ACSL5, RIPK2, LOC100912470, TXNRD1, HSPA5, DUSP16, DTX2, B2M, NFKBIZ, PKDCC, CALCB, SMPD3, RT1-M3-1, RHOB, DTX3L,
TSPAN3, ACSL4, TFRC, ELAVL4, DUSP5, IGFBP7, P8, RCL1, RPL22L1, ICE2, HTRA2, PAK4, CLNS1A, PFDN1, CNBP, CKS2, PSMB4, STX11, IFNGR1, CPEB4, BIN1, JUNB, S100A10, CLIC1, RASSF6,
UQCRC1, HIVEP2, SLC2A2, NFKB2, VPS37A, PSMA6, IGFBP3, RGD1561672, IL15, PPM1D, RPL13A, NUCLEOLIN, ZC3H12A, NPDC1, RIOK3, LOC100912446, CNOT12, NFKBIA, BTG1, SUN2, FAS, KLF10, PACC1, RFX5, LRP4,
UGDH, PPP1CC, C1GALT1, NDUFA3, RGD1309621, G3BP1, TUBA1C, F11R, TES, CXCL10, CGRRF1, TIAL1, MAPKAPK2, GRB14, ENC1, RGD1563091, GUCY2C, CCNH, KDM6B, RBM47, MAPK6, NFKBIE, GADD45B, PSMB9, PGAM1,
VGF, HMGB2, NDUFAF4, STX6, TP53, CXCL2, ACLY, NT5C3A, ARHGAP8, JUND, GPBP1, ZBTB8A, NNAT, TNIP1, RPL4, SLC25A4, MRPL22, TM4SF4, ARRDC1, SOD2, DDIT3, CDC42EP3, IL13RA1, IP6K2, SAT1,
GBP2, MICALL2, RIPK4, RPL23A, CDC42SE2, YWHAH, RGD1562079, FBL, LOC678880, PAWR, PTBP3, HNRNPD, IER3, LOC652955, LSR, DZIP1L, ETS2, TRAFD1, FTH1, KRT7, RGD1565002, ALKBH5, PPP1R15A, LOC687609, PSME3,
ALCAM

Down-regulated or lower (274):
GDAP1, MRPS33, VLDLR, TRIM2, ADH5, ACTR5, COX7A2, RPS23, SLC9D1, PTMA, OCIAD1, SFR1, G0S2, CHIC1, MARK2, ATL2, RPL15, PPP1CA, RGD1307929, MRPL18, MT-CO2, SETD8-PS1, NDRG1, CAPRIN1, NKX6-1,
SRSF1, GLUD1, LOC691995, KMT5A, RPS26, PDCD5, HNRNPA0, USP1, HOPX, CCDC61, GPSM2, PRDX1, FOXA2, PPP1R1A, MED31, FRMD6, MATR3, VAMP7, FIS1, CYCS, RESP18, RTN3, ADRA2A, TMEM178B, STARD10,
TCEAL9, CFL1, PTGES3, BEX4, SKP1, RPL5, LOC100363005, DYNLL1, RPP14, PDP1, ZFP91, RPL32, EEF1B2, TUT4, NONO, RPS11, TXNIP, SOD1, ASPM, HSP90B1, DIO2, DSTN, USP14, LOC501091, RPL29,
ANKRD10, TOMM6, MDH1, EID1, FAM120A, UBQLN2, COX6C, PELI1, RNF145, PNMA8B, LOC688869, LOC363306, HSP90AB1, NACA, MAPT, TCP1, ARF1, TRIM27, U2AF1, XRN2, TRIAP1, CAND1, INTS6L, CHCHD10, TRA2B,
EEPD1, ATP6V1B2, CSNK2B, NPY, APPL2, RPS6, AKAP7, NEUROD1, RACK1, VWA5B2, TMX4, NDUFB4, GDE1, SWI5, ADORA2B, PRNP, SLC25A1, EIF3M, ATP1A1, SMAD2, UBA3, ISOC1, USP33, ACTB, MTCH1,
SUMO2, TOB1, ID1, CAPZA2, INS1, CBX6, TIMM17A, ETNK1, NAP1L5, UBB, FAM135A, HADH, FTL, RPS14, RPS16, PRPF19, TAF4, ZFAND6, DCTN1, TPM4, DCAF7, ALDOB, ABHD17C, RPS21, RAPGEF2,
LDB1, MEA1, TXNDC15, HSPA8, RPS4X, ZFP706, SUOX, ZH16, TMX1, AMBP, MYH10, SPTAN1, TMED2, OPN3, LOC683077, RPL10A, PREPL, RPL21, NDUFB6, MSMO1, COA3, KIF20B, PHTF2, LOC100360342, RGD1306058,
LMO4, SNRPN, INSIG1, PSAP, MACROH2A1, MT-ND2, TRIM35, AP1S2, LRRN2, KRT8, PRPS1, GAPDH, EIF4A1, OTULINL, MT-CYB, RGP1, PPIA, CHCHD2, COPZ1, RPS15A, ZDHHC20, ERH, CSRP2, ACTG1, RPL6,
VDAC3, GPI, EIF4G2, RPS2, TAB2, PCNA, RPL26, ROMO1, RPSA, TAX1BP1, CACNA2D1, BTBD3, GPRASP1, PSMB7, KLHL7, MAPRE1, RAD21, RPL7A, RPL37, ATP5F1B, RPL8, ACSL3, GNAS, PBX3, KIT,
SNX2, HSP90AA1, LOC688473, HNRNPA2B1, DNAJC6, PDE3B, PGRMC1, PCBD1, PCDH17, UBE2S, YTHDC1, MT-ND1, DBP, GNB2, UBE2QL1, NR4A2, RPS18, MRPL27, COXFA4, PDIA3, RAB3A, UCHL1, UBE3A, GRAMD1C, RPS15,
AKR1C19, SLC25A5, SPCS3, SET, GCG, VDAC2, ATP5MC3, PLCXD3, RPL9, RPS20, OXR1, RHOA, TMEM109, CD164, SLC24A2, PCGF1, YBX1, ATP5F1A, YJEFN3, MT-ND3, ASNS, HSPD1, PSMB1, RPS9

Study: GDS4332
